Organism: Homo sapiens
Source: Enrichr library LINCS L1000 Chem Pert
Set type: genes differentially expressed after treatment with a drug or compound
Resource: https://clue.io/

Up-regulated or higher (24):
ACTG1, ADH5, AP1S1, APEH, ARID5B, ASMTL, BMP15, CACNA1I, CD44, DNAJB2, DR1, POLR1HASP, USP14, ZNF839, ZNF84, ZNF93, ZNHIT1, ZNRF4, ZP2, ZRSR2, ZSCAN12, ZSCAN16, ZYX, ZZEF1

Down-regulated or lower (16):
- CD164 (CD164 molecule)
- ZXDC (ZXD family zinc finger C)
- FRMPD4 (FERM and PDZ domain containing 4)
- GPATCH3 (G-patch domain containing 3)
- F7 (coagulation factor VII)
- TIPARP (TCDD inducible poly(ADP-ribose) polymerase)
- ANKRA2 (ankyrin repeat family A member 2)
- DKC1 (dyskerin pseudouridine synthase 1)
- AMH (anti-Mullerian hormone)
- CADM4 (cell adhesion molecule 4)
- CLINT1 (clathrin interactor 1)
- CDH4 (cadherin 4)
- ABCA5 (ATP binding cassette subfamily A member 5)
- DNAJC1 (DnaJ heat shock protein family (Hsp40) member C1)
- IFT81 (intraflagellar transport 81)
- TIMM9 (translocase of inner mitochondrial membrane 9)

Gene list: CPC005 MCF7 24H-calcipotriol-10.0
